Gene set: 6hr phenacetin
Species: Rattus norvegicus
Database: Enrichr library TG GATES 2020
Set type: genes differentially expressed in rat or human cells and tissues after a compound
Resource: https://toxico.nibiohn.go.jp/english/

Genes (1408):
Slc30a10, Msh3, Eif4e3, Pafah1b2, Hectd2, Idi1, Tjp2, Lrrc47, Son, Zzz3, Pcsk9, Lims2, Tfpi2, Fbxw2, Lamc1, Map3k20, Cd38, Ghitm, Il17ra, Rsrp1, Sqstm1, Khdrbs3, Tent5a, Nip7, Cyb561a3,
Wdr70, Gpr37, Sert1, Serpinh1, Shroom3, Gypc, Sebox, Gtf2f1, Eps8, Sh3gl3, Rnls, Prps2, Bzw2, Polr1c, Trmt61a, Ncdn, Paqr7, Znrf2, Pitpnb, Rassf3, Stx2, Rb1, Cxcl10, Pnpla8, Mief2,
Slc38a6, Snx24, Timm17a, Atp2b2, Rnf141, Tbc1d23, Fabp7, Gart, Pitpnm2, Trim5, Lrrfip1, Anapc16, Elavl1, Znhit3, Islr, Slc35e3, Svil, Cyp1a1, Ahrr, Fam89a, AMD2, GM28035, Uck1, Pdp2, Nudt15, Palld,
Eny2, MTERF1A, Ltbp1, Traf6, Parl, Ttpal, Mars1, Pop4, Eif5b, Plin5, Abhd5, Cgn, Tdo2, Slc7a7, Ptprc, Ppil4, Sirpa, Iqub, Adam6, Map3k12, Psmc6, Mid1ip1, Mtx3, LOC102557354, Plekhb1,
Prune2, Slx4ip, Map7d1, Dock6, Sardh, Socs2, Alkbh1, Exph5, Bdh1, Baiap2, Plekhf1, Hmces, Zfp612, Acbd4, Tyw3, Aspg, Abhd13, Sox6, Kti12, Pdgfrb, Mphosph10, Cited2, Ndufa5, Ppp2r2d, Ccdc91,
Smtn, Kras, Ptgis, Slc22a23, LOC100912151, Ccl5, B4galt6, Pla2g4a, Mrps2, Dhrs3, Pdrg1, Pdzrn3, Zdhhc23, Tmem141, Cpn1, Tnfaip8l1, Slc17a2, C1h19orf12, Thoc5, Pim3, Tsc22d1, Pofut2, Ednra, Fkbp5, Sys1,
Slc6a9, Slc29a1, LOC100911553, Srfbp1, Zfp414, Purg, Kdelr3, Sh3d19, Dclre1a, Ccnt2, Adap2, Plekha8, Ranbp6, Lama3, Srgap2, GM20498, Ankrd37, Lzic, Pik3ap1, Tmem79, Mif4gd, Chn2, Helz2, Myorg, Rnf6,
Nrip1, Stambpl1, Smarcd2, Pals2, Lcp1, Cldn25, Cd163, Setdb1, Adcy6, Tbc1d15, Otub2, Bmp5, Phf7, Ctdspl, Tp53rkb, Crip2, Rtn4rl1, Adamts7, Taok3, Gne, Adamts1, H2AW, Pdcd2l, Col6a3, Rcbtb2,
Rprd1a, Adcy4, Psmd9, Zmynd8, Dimt1, Rab38, Brap, Akt2, Lrg1, Mfhas1, Zfp189, Galm, Atrn, Urgcp, Jcad, Mat1a, Gadd45a, Gucy1b2, Foxo1, Zkscan3, Alpl, Apbb2, Lrat, Fam53a, Arl6ip1,
C5h1orf210, Zbtb48, Gtf3c1, Sephs2, Elapor1, Ggta1, Amacr, Tubb5, Sltm, Nfe2, Gemin4, Mmp16, Azin1, Itga5, Chka, Dot1l, Nfatc2, Sash1, Nudt4, St6galnac4, Dedd, Gpam, Isy1, Zfyve21, LOC501038,
Timp3, Psmd14, Ogfrl1, Afg3l2, Mcm5, Amn1, Lenep, Bbc3, Whamm, Abcc2, Slc7a2, Rpp38, Dffa, Cdkn1a, Cxcl12, Epm2aip1, Nat10, Dvl1, Slc20a1, Srxn1, Rpf2, Cdadc1, Gls, Gls2, Otud6b, Ibtk,
Nckap1l, Ifi35, Zfp444, Rad50, Itpa, Crcp, Wsb1, Efna1, Smim26, Polr1e, Slf2, Pola2, Mgp, Smlr1, Pira2, Nmrk1, Ptprr, Elovl6, Klf11, Hes6, Mmachc, Adss1, Cdk19, Cdk2ap2, Parp14,
Atp8b1, Nectin1, Nod1, Ppan, Gna14, Rnf8, Rab30, Exoc8, Tom1l2, Kifc2, Tslig2, Ppargc1b, Tp53i13, Wipf1, Wdr12, Utp25, Eml4, Mbd1, Ndst1, Reps2, Lims1, Adora2b, P2ry14, Hltf, Kank1,
Xiap, Jpt2, Tyw1, Aacs, Acer2, Nupr1, Dgkz, Zfp157, Zfpm1, Pla2g12a, Atpaf1, R3hdm2, Igip, Bcas3, Inhbe, Arhgap6, Emcn, Pinx1, Retreg1, Trappc10, Coa7, Upp1, Synm, Ankrd27, Fitm2,
Mysm1, Zswim1, Fam180a, Arih2, Mcts2, Mical2, Mrnip, Nr2c1, Kcnj15, Dnaaf9, Dusp6, Pawr, Ptprf, Hpgds, Kdm8, Nlk, Nhlrc2, P2ry1, Rabep1, Tmem47, Fam149a, Spsb3, Kif21a, Nolc1, Reps1,
C13h1orf115, Plcxd2, Mapk8, Zc3h14, Zfp955a, Actn1, Slc25a29, Smc6, Zfp593, Mrpl47, Pmepa1, Dipk1a, Mkrn1, Erg28, Fnip2, Asf1a, Med31, Chordc1, Ldlrad4, Nrp1, U2af1, Gbp2, Ubr7, Tatdn2, Icam2,
Eif2b3, Lrrc4c, Id4, Plekhm3, Hlcs, Cenpv, Clec4a2, Mtch2, Pls1, Lgals1, Xpo4, Ubl4a, Fbxl6, Mbnl3, Chac2, Phldb2, Por, Tmpo, Tnfrsf11b, Pabpc1l2a, Kank2, Slc35d2, LOC102554796, Mybl1, Klf9,
Rtp3, Raph1, Lsp1, Hnrnpd, Isca1, Slc25a15, Armc1, Rab33b, Nudt3, Plcl1, Kitlg, LOC100912093, Rbm18, Fsaf1, Rhpn2, Mest, Cidea, Rcbtb1, Eif2ak4, Ak6, Arhgap42, Gpsm2, C5h1orf50, Srsf5, Nsdhl,
Lypd1, Chchd7, Etfrf1, Xrcc6, Atp1b1, Pld1, Rfc1, Iqsec1, Taf11l1, Lamtor3, Pum2, Crat, Zbtb38, Prelid3b, Zkscan5, Nav2, Impa2, Pfkfb1, Fzr1, Nfrkb, Cxhxorf38, Fam216a, Idh3g, Tfrc, Tomm5,
Igfbp1, Ddx21, Anks1a, Rab40b, Mtss1, Ldaf1, P4ha1, Keap1, Trim36, Sdc4, Lin7a, Scrn3, Gpatch4, Zkscan1, Fam20c, Nfib, Ccl24, Ifnar2, Taf4b, Eif2b1, Tnfaip2, Ssbp3, Fbxo15, Pdia4, Cemip,
Wdr43, Slc35f6, Pold3, Dixdc1, Card10, St3gal5, B3galnt1, Mturn, Pvr, Rsbn1, Pds5b, Edc3, Utp3, St3gal6, Zfas1, S100a9, Emp3, Coq10b, Sdad1, Cdkl5, Arl4a, Afap1l1, Clec4a1, Paox, C7h19orf25,
Eif2ak3, Psmb10, Gpnmb, Ccdc117, Plau, Usp21, Ednrb, Irx1, Irf1, Mthfr, Amigo1, Mbnl2, Slc25a32, Ggps1, Snx25, Kdm5a, Cds1, ZNF638, Slc16a12, Ldlr, Myo6, Poglut3, Tcf7l1, Neurl4, Eif1-ps3,
Mau2, Coq9, Wdr26, Rassf4, Nat8, Kiaa0232, Gpr146, LOC100911627, Zfp764l1, Cyp4v3, Ift140, Bfar, Txndc16, Rell1, Rnf144b, Hexim1, Rgs12, Irs3, Wasf1, Tnfaip1, Acbd3, IRGM1, Pxylp1, Aldh5a1, Ubd,
Xylb, Gng2, Adgrf5, LOC100909928, Atl2, Uqcc4, Impact, Epb41l5, Sdr39u1, Ppargc1a, Zfp618, LOC102546432, Proser1, Rbm48, Il1rn, Tap1, Stard13, LOC102550246, Macir, Zfp870, Clec1b, Mnd1, Ddah1, Epc2, Hsph1,
Pcgf5, Dnaja1, Osgin2, Phf13, Nr1i2, Zfp770, Tsr1, Tra2a, Tgm2, Spring1, Antxr2, Gas5, Hnrnpm, Ctdsp1, Tcerg1, LOC100912041, Nfkbib, Ppm1k, Ccng2, Arhgef19, Il33, Exo5, Nr0b2, Ttc3, Zfp84,
Tbrg4, Nnmt, Ltv1, Rrs1, Plxna2, Lix1l, Slc39a10, Spryd7, Lysmd2, Khnyn, Cdc37l1, Thap3, Imp3, LOC100910973, Ankrd33b, Senp7, Ftsj3, Slc13a5, Mipol1, Glt8d1, Gpt, Tubgcp3, Scly, Fam120b, Foxa2,
Plxnd1, Cnn3, 4933427D14Rikl, Ptpdc1, Fahd1, Kif16b, Slc41a3, Xbp1, Rrp12, Cnot4, Zfp629, Slc1a2, Zfp608, Slain2, Myo18a, Ldb2, Calcrl, Dipk2a, B4galt1, Epha2, Mphosph6, Eef2k, Usp46, Stbd1, C11h21orf91,
Timm9, Pigv, Loxl1, Depdc7, Txndc9, Ehbp1, Vipas39, Prkag2, Slc38a2, Prr12, Gnmt, Nat8f4, Mllt3, Ube2g2, Fbxo5, Cebpz, Dtx4, Mgat4b, Miga2, Alg10, Ifi44, Usp54, Zfp800, Xpo7, Mt2,
Gnpnat1, Mafk, Cd83, Gpbp1, Rrp1, Mafb, Pea15, Dnajc5, Fgr, Oaf, Pspc1, Gpd1l, Abca1, Slc25a33, Fnip1, Polg2, Tars1, Fam117b, Lsm3, Slc22a5, Tnk2, Usp9x, Syncrip, Crebzf, Rapgef4,
Homer1, Eva1a, Gabpb1, Zcchc14, Chpt1, Pdcd4, MCHM2, Ypel2, Abt1, Arhgap35, Dpysl2, Mapk6, Trim47, Add3, Msmo1, Sgpl1, Rhof, Ap3b1, Prkcb, Lrrc28, Epb41, Slc16a10, Polr2d, Dnajb6, Pcmt1,
Gpatch2, Slc8a1, Srrm1, Pptc7, Tbc1d9, Lyst, Rab11fip4, Bet1l, Cd300c2, Spidr, Fmo2, Ell2, Qrsl1, Fnbp4, Timm8b, Ankrd44, Paxip1, Ube2h, Vasp, Papola, Lrig3, Zpbp2, LOC102547700, Nop14, Nr1i3,
Neurl3, Rdh10, LOC100911534, Flad1, BCL2A1A, Ripk4, Mtfmt, Srd5a1, Sox4, Birc2, Lasp1, Ccdc86, Gucy1b1, Mknk1, Klhl7, Ifgga2l1, Kng2, Pnisr, Acat2, Slc16a6, Ints3, Inpp4a, Chfr, Eef1e1, Zfp260,
Mmp24, Igfals, Rrp15, Zftraf1, Tyk2, Ptpn6, Sgms1, C9orf72, Csnk1g3, Ifi44l, Igf2bp3, Chmp1b, Parp9, Lilra5, Gramd4, Ssr3, Dsc2, Vma22, Cep250, Tifab, Ubac1, Chic2, Esrra, Rap1gap2, Tmem43,
Hsd17b2, Abhd15, Rusc2, Tmem161b, Kcnj8, Hmgcs1, Orc4, Il4r, Ctdp1, Atp23, Cdk14, Pno1, Dhx35, Nifk, Ctps1, Cd200r1l, Egr1, Ntng1, Cnot6l, Ptpn3, Sfxn5, Nmd3, Lpin1, Synpo, Bbs2,
Klc4, Dync2h1, Trmt6, Adh4, Magi3, Tcf21, Ufd1, Tpp2, Fbxl12, Katnbl1, Evi5, Pggt1b, Lgals9, Polr1f, P2rx7, Smap1, Fxr1, Hivep1, Atrx, Catsper2, Lrp2, Adra1b, Zfp639, Ccnd1, C4h2orf68,
Lama4, C1h19orf48, Hopx, Carhsp1, Ube2b, Lpar6, Gtf2i, Nfe2l2, Bcar1, Fbxo27, Smap2, Ccdc85c, Ddb2, Trub1, Mtmr7, Fastkd2, Tat, Atat1, Pard3, Ifngr2, Tmem185b, Ppp1r3b, Ndufaf4, Sft2d3, Afap1l2, Rbm34,
Cyb561, Cry1, Hnrnpdl, Dock5, Fyb1, Rdh14, Efna5, Samd9l2, Smad3, Ogt, Trim26, Cdip1, Ddx17, Scap, Ppid, Mrps31, Fgfr2, Cyp2j10, Abhd10, Fyn, Tmem51, Spsb4, Tmcc3, Rbm4b, Man1a2,
Tor3a, Marcks, Zfp467, Ammecr1l, Klf12, Ccn2, Dnajc30, Gprc5c, Veph1, Asl, Cmip, Ifrd1, Mgam, Fubp1, Aco2, Man1c1, Bop1, Hspa4, Stk35, Heatr1, Sec22b, Zc3h11a, Clec14a, Rbm27, Ubash3a,
Acacb, Spon2, Rnf170, Tcf7l2, Exosc1, Chd1l, Fem1a, Prxl2c, Phaf1, Nectin2, Czib, Zcchc24, Cklf, Them4, Serpina7, Tmem231, Fn3k, Slc38a3, Ltc4s, Zc3h13, Mpdz, Utp15, Frmd6, Lgalsl, Rpp40,
Bcl6b, Clcn6, Fat1, Gorab, Ermard, Clec16a, Col8a1, Grem2, Snap23, Gins4, Hnf1a, C10h17orf100, Bmf, Ankrd46, Odc1, H1f10, Sprtn, Wwc1, Dhx30, Ugp2, Zfp672, Ppfibp2, Ap1s2, Nol12, Polr3a,
Bag5, Pmm1, Dram2, Ccng1, Ciapin1, Gsap, Cacna1f, Creld2, Abcg2, Slc19a2, Riok2, Ttc7b, Fmo3, Esrrg, Zfp36l1, Dbt, Ubash3b, Sh3bgrl2, Mta1, Nfx1, Klf13, Rffl, Lmo4, Abcb1a, Ttc9c,
Gnb5, Sbk1, Anxa2, Usf3, Zfp426, Celf1, Rtn4, Extl1, Scnm1, Dnajc12, Ccnq, Zcchc10, Ppm1l, Emc6, Slu7, Acmsd, Bmal1, LOC500013, Ubap1, Kbtbd4, Prkd3, Dhx36, Ddx5, Mbp, LOC102546843,
Psd3, Lgals8, Ppcs, Snx10, Ttc1, Fam204a, Scaf8, Sh2d4a, Wls, Eid2b, Ugt2b34, Aff4, Prpf38a, Cptp, Arrb1, Slx1b, Sppl3, Plekhg3, Zfyve1, Cpt2, C2h4orf46, Tppp, Btg3, Cmtm3, LOC100361067,
Tbl1xr1, Hspa4l, Tmtc1, Adam17, Lyrm9, Itsn1, Slc7a5, Dock10, Gmps, Tpst2, Slc15a3, Npat, Tuba4a, Epha4, Pex16, Slc34a2, Rnf39, Zfp703, Tmem150c, Sema3d, Fbrsl1, Fkbpl, Gclc, Zswim7, Edem1,
Chd7, Mcm4, Sdsl, Tstd3, Ehmt2, Fam222a, Rasgrp2, Adipor2, Psmd12, Popdc2, Naa40, Tbc1d14, Tsen2, Arhgap24, Fdft1, Irf6, Prkaa1, Ciao3, Cct8, Snx11, Dapk2, Arhgef37, Stau2, Yeats4, Arap1,
Tomm20, Dcaf13, Apex1, Cars1, Ppp2ca, Cyp51, Spg21, C20h6orf136, Spata13, Ppp2r3b, Vangl1, Ptpn7, Skap2, Coro1a, Gbp7, Hdc, Onecut2, Sema4a, Ppp1r27, Det1, Atad3a, Ext1, Zfp622, Ppp1r10, Filip1l,
Zfp354a, Aebp2, H1f0, Parp2, Iftap, Ddhd1, Morc4, Bmp2k, Aplnr, Wasl, Meis2, Palmd, Hck, Tardbp, Os9, Gnat1, Kank3, Rassf6, Foxred1, DENN2B, Swap70, Ccnc, Supt20h, Dusp19, Pik3ip1,
Homez, Timm10, Higd1a, Sgsm2, Dhdds, Usp8, Mrm3, Upf2, Ptdss2, Alkbh7, Fndc3a, Ctsl, Fcmr, Micu3, Brd10, Aldoa, Pip4k2b, Fmo4, Ctu2, Osbpl3, Wdr3, Stat3, Hspa13, Zfyve26, Gtpbp4,
Abhd2, Shld2, Lima1, Per2, Angptl2, Dkk2, Pip4k2a, Ddx20, Serpinb9, Thnsl1, Dnmt1, Pcdh18, Stom, Pycard, Hnrnpu, Gadd45b, Vars2, Gucd1, Gnl3, Slc12a3, Thrb, Sorbs2, Clic4, Mapkapk2, Hccs,
Chlsn, Slc13a4, Zfp780b, Myo1b, Got1, Tgfbr2, S100a4, Aass, Slc10a2, Pex11a, Slfn5, Mtpap, Zfp27, Cobl, Caprin2, Nrbp2, Ppl, Syne1, Pamr1, Sirt7, C1h6orf120, Foxh1, Adgrl2, Ctla2a, Dbr1,
Ccnd2, Nudt13, Lig3, Mtpn, Fem1c, Stxbp6, Ntmt1, Ccl26, Mcm9, Map7, Osgin1, Tmed5, Cflar, Tbc1d31, Tollip, S100pbp, Usp2, Zfp874b, Gclm, Pex26, Slc2a1, Cipc, Erlin2, Mdh1, Acap3,
LOC100909491, Leng1, Tlr4, Pkdcc, Nop56, Plpbp, N4bp2l1, Greb1l, Snrpb2, Cirbp, Rgp1, Xpo1, Fads1, Gpr155, Hyal2, Mmp15, Apobec1, Igtp, Ppp1r2, Slco2a1, Irgm2, Cgnl1, Sh3glb1, Aqp8, Rnmt,
Rtn4rl2, Tm9sf3, Nt5c3b, Wdr82, Ugdh, Iqgap1, Shank2, Adamts9, Mmgt2, Mfsd2a, Fkbp4, Ppif, Cul2, TCPM1, Nr3c1, Fbxo21, Hdhd3, Idh3a, Eppk1, Timm8a1, Rbm39, Col1a1, C2h5orf22, Taf1b, Tgfb1,
Myc, Akap5, Cyp4b1, Klf10, Slc44a4, C2h1orf162, ZFP750, Paqr9, Tbc1d7, Ulk2, Zfhx3, Rin2, Flii, Eepd1, Gnl2, Eola1, Gask1b, Ccne1, Zbtb24, LOC102554026, Nol8, Klhl25, Omd, Spart, Tab3,
Il6r, Zfand2a, Kat14, Mab21l3, Meis1, Ccar1, Lrig1, Htatip2, C1h11orf24, Itgb5, Crls1, Nop58, C2cd2, Plxnb2, Kin, Eif1a, Ptger3, Smn1, B3gnt2, Sh3pxd2b, Zfp655, Pxdn, Arpp19, Slc12a7, Mrs2,
Itpr1, Sds, Pbx2, Mcrip2, Rabgef1, RGD1559600, Epha3, Smarca2, Zranb2, Wrn, Slc49a4, Tmem86a, Prdm10, Pstk, Eif4ebp3, Inhba, Pak1ip1, Deptor, Pdcl1-ps1, Mvd, Gpcpd1, Anks4b, Tomt, Ctdsp2, Cxcl11,
Fcgr1a, Abhd11, RT1-N3, Cks1b, Zbtb35
